Organism: Homo sapiens
Source: Enrichr library HDSigDB Human 2021
Set type: gene signatures collected for Huntington's disease research
Resource: https://www.hdinhd.org/

Genes (26):
- ALOX5AP (arachidonate 5-lipoxygenase activating protein)
- C1QA (complement C1q A chain)
- C3 (complement C3)
- C3AR1 (complement C3a receptor 1)
- CCL18 (C-C motif chemokine ligand 18)
- CCL3 (C-C motif chemokine ligand 3)
- CCL3L1 (C-C motif chemokine ligand 3 like 1)
- CCL3L3 (C-C motif chemokine ligand 3 like 3)
- CCL4 (C-C motif chemokine ligand 4)
- CCL4L1 (C-C motif chemokine ligand 4 like 1)
- CCL4L2 (C-C motif chemokine ligand 4 like 2)
- CD53 (CD53 molecule)
- CD74 (CD74 molecule)
- DHRS9 (dehydrogenase/reductase 9)
- FCGR3A (Fc gamma receptor IIIa)
- FCGR3B (Fc gamma receptor IIIb)
- GPR183 (G protein-coupled receptor 183)
- IL1B (interleukin 1 beta)
- ITGAX (integrin subunit alpha X)
- LAPTM5 (lysosomal protein transmembrane 5)
- LCP1 (lymphocyte cytosolic protein 1)
- MSR1 (macrophage scavenger receptor 1)
- OLR1 (oxidized low density lipoprotein receptor 1)
- PLEK (pleckstrin)
- PTPRC (protein tyrosine phosphatase receptor type C)
- RGS10 (regulator of G protein signaling 10)

Gene set: Top 20 Microglia-Enriched Genes PMID26060301
Study: PMID:26060301
